# Uridine_NCI-H2122

Organism: Homo sapiens
Source: Harmonizome dataset Tahoe Therapeutics Tahoe 100M Perturbation Atlas
Set type: drug perturbation
Association: gene-drug perturbation associations by differential expression of gene following drug perturbation
Measurement: gene expression by RNA-seq

Uridine perturbation in NCI-H2122 cell line (Tahoe Therapeutics)

Increased expression (100):
- KRT17 (keratin 17)
- NAMPT (nicotinamide phosphoribosyltransferase)
- ELL2 (elongation factor for RNA polymerase II 2)
- NDRG1 (N-myc downstream regulated 1)
- FN1 (fibronectin 1)
- ITGB1 (integrin subunit beta 1)
- PTPN12 (protein tyrosine phosphatase non-receptor type 12)
- ATP2C2 (ATPase secretory pathway Ca2+ transporting 2)
- CEMIP (cell migration inducing hyaluronidase 1)
- FTH1 (ferritin heavy chain 1)
- PLOD2 (procollagen-lysine,2-oxoglutarate 5-dioxygenase 2)
- SACK1A (scaffolding CK1 anchoring protein A)
- S100A9 (S100 calcium binding protein A9)
- SETD5 (SET domain containing 5)
- BNIP3L (BCL2 interacting protein 3 like)
- PABPC1 (poly(A) binding protein cytoplasmic 1)
- BZW1 (basic leucine zipper and W2 domains 1)
- MT2A (metallothionein 2A)
- FNDC3B (fibronectin type III domain containing 3B)
- PTMA (prothymosin alpha)
- SMURF1 (SMAD specific E3 ubiquitin protein ligase 1)
- MCL1 (MCL1 apoptosis regulator, BCL2 family member)
- CHST11 (carbohydrate sulfotransferase 11)
- HIF1A (hypoxia inducible factor 1 subunit alpha)
- DSCAM (DS cell adhesion molecule)
- CEACAM5 (CEA cell adhesion molecule 5)
- FRY (FRY microtubule binding protein)
- PKM (pyruvate kinase M1/2)
- CSTB (cystatin B)
- CXXC1 (CXXC finger protein 1)
- NABP1 (nucleic acid binding protein 1)
- FLNB (filamin B)
- PFKFB4 (6-phosphofructo-2-kinase/fructose-2,6-biphosphatase 4)
- NEDD4L (NEDD4 like E3 ubiquitin protein ligase)
- FBXL5 (F-box and leucine rich repeat protein 5)
- PAG1 (phosphoprotein membrane anchor with glycosphingolipid microdomains 1)
- F3 (coagulation factor III, tissue factor)
- AKAP13 (A-kinase anchoring protein 13)
- ZNF207 (zinc finger protein 207)
- HOOK2 (hook microtubule tethering protein 2)
- PSME4 (proteasome activator subunit 4)
- TM4SF1 (transmembrane 4 L six family member 1)
- LAMC2 (laminin subunit gamma 2)
- KYNU (kynureninase)
- NAP1L1 (nucleosome assembly protein 1 like 1)
- HNRNPA2B1 (heterogeneous nuclear ribonucleoprotein A2/B1)
- CNOT2 (CCR4-NOT transcription complex subunit 2)
- PDE10A (phosphodiesterase 10A)
- PGK1 (phosphoglycerate kinase 1)
- SEPTIN9 (septin 9)
- ZMYND8 (zinc finger MYND-type containing 8)
- AGFG1 (ArfGAP with FG repeats 1)
- GBE1 (1,4-alpha-glucan branching enzyme 1)
- ANXA2 (annexin A2)
- ACTN4 (actinin alpha 4)
- CD55 (CD55 molecule (Cromer blood group))
- SEPTIN7 (septin 7)
- PNPLA8 (patatin like domain 8, phospholipase A2)
- ATP1B1 (ATPase Na+/K+ transporting subunit beta 1)
- LOC112694756 (uncharaterized LOC112694756)
- SAMD4A (sterile alpha motif domain containing 4A)
- ATP13A3 (ATPase 13A3)
- SPTBN1 (spectrin beta, non-erythrocytic 1)
- TP53BP2 (tumor protein p53 binding protein 2)
- PDPK1 (3-phosphoinositide dependent protein kinase 1)
- RUNX1 (RUNX family transcription factor 1)
- DOCK5 (dedicator of cytokinesis 5)
- GPRC5A (G protein-coupled receptor class C group 5 member A)
- IQGAP1 (IQ motif containing GTPase activating protein 1)
- HNRNPA1 (heterogeneous nuclear ribonucleoprotein A1)
- TXNIP (thioredoxin interacting protein)
- STEAP4 (STEAP4 metalloreductase)
- ELOF1 (elongation factor 1)
- PCBP2 (poly(rC) binding protein 2)
- PDIA3 (protein disulfide isomerase family A member 3)
- RPS12 (ribosomal protein S12)
- PUM2 (pumilio RNA binding family member 2)
- SMAD3 (SMAD family member 3)
- RAB2A (RAB2A, member RAS oncogene family)
- EZR (ezrin)
- FBXL13 (F-box and leucine rich repeat protein 13)
- MYH9 (myosin heavy chain 9)
- PPARD (peroxisome proliferator activated receptor delta)
- SNTB1 (syntrophin beta 1)
- WDR26 (WD repeat domain 26)
- ARPC1B (actin related protein 2/3 complex subunit 1B)
- FAM13A (family with sequence similarity 13 member A)
- WDR45B (WD repeat domain 45B)
- PRELID2 (PRELI domain containing 2)
- ARID5B (AT-rich interaction domain 5B)
- FGFR1 (fibroblast growth factor receptor 1)
- PITPNC1 (phosphatidylinositol transfer protein cytoplasmic 1)
- PLAUR (plasminogen activator, urokinase receptor)
- KHDRBS3 (KH RNA binding domain containing, signal transduction associated 3)
- ARRDC3 (arrestin domain containing 3)
- KIF5B (kinesin family member 5B)
- BAIAP2L1 (BAR/IMD domain containing adaptor protein 2 like 1)
- STK24 (serine/threonine kinase 24)
- DSPP (dentin sialophosphoprotein)
- ETV6 (ETS variant transcription factor 6)

Decreased expression (100):
- IFIH1 (interferon induced with helicase C domain 1)
- SPAG9 (sperm associated antigen 9)
- GRB10 (growth factor receptor bound protein 10)
- FNDC3A (fibronectin type III domain containing 3A)
- IFIT2 (interferon induced protein with tetratricopeptide repeats 2)
- RIGI (RNA sensor RIG-I)
- MUC16 (mucin 16, cell surface associated)
- SH3KBP1 (SH3 domain containing kinase binding protein 1)
- ZC3HAV1 (zinc finger CCCH-type containing, antiviral 1)
- RSAD2 (radical S-adenosyl methionine domain containing 2)
- HSP90B1 (heat shock protein 90 beta family member 1)
- B2M (beta-2-microglobulin)
- MAST4 (microtubule associated serine/threonine kinase family member 4)
- HSPA5 (heat shock protein family A (Hsp70) member 5)
- XPR1 (xenotropic and polytropic retrovirus receptor 1)
- COPA (coat protein complex I subunit alpha)
- SLC2A13 (solute carrier family 2 member 13)
- PELI1 (pellino E3 ubiquitin protein ligase 1)
- HSP90AA1 (heat shock protein 90 alpha family class A member 1)
- LGALS3 (galectin 3)
- ACSL3 (acyl-CoA synthetase long chain family member 3)
- ESYT2 (extended synaptotagmin 2)
- SVIL (supervillin)
- ARID4B (AT-rich interaction domain 4B)
- OSBPL10 (oxysterol binding protein like 10)
- SQSTM1 (sequestosome 1)
- SEMA3C (semaphorin 3C)
- NF1 (neurofibromin 1)
- PAPOLA (poly(A) polymerase alpha)
- EXT1 (exostosin glycosyltransferase 1)
- PSD3 (pleckstrin and Sec7 domain containing 3)
- PPP3CA (protein phosphatase 3 catalytic subunit alpha)
- MYO1E (myosin IE)
- FBXO11 (F-box protein 11)
- NEK7 (NIMA related kinase 7)
- TEAD1 (TEA domain transcription factor 1)
- COG5 (component of oligomeric golgi complex 5)
- RNF149 (ring finger protein 149)
- MON2 (MON2 regulator of endosome-to-Golgi trafficking)
- P4HB (prolyl 4-hydroxylase subunit beta)
- LMO7 (LIM domain 7)
- SLC71A1 (solute carrier family 71 member 1)
- GARS1 (glycyl-tRNA synthetase 1)
- FOXP1 (forkhead box P1)
- SLC5A3 (solute carrier family 5 member 3)
- SEMA3A (semaphorin 3A)
- ZNF451 (zinc finger protein 451)
- TJP1 (tight junction protein 1)
- PTPRD (protein tyrosine phosphatase receptor type D)
- PTPN13 (protein tyrosine phosphatase non-receptor type 13)
- NRG1 (neuregulin 1)
- KDM6A (lysine demethylase 6A)
- ZCCHC7 (zinc finger CCHC-type containing 7)
- PTEN (phosphatase and tensin homolog)
- FCHSD2 (FCH and double SH3 domains 2)
- LPP (LIM domain containing preferred translocation partner in lipoma)
- MIB1 (MIB E3 ubiquitin protein ligase 1)
- PPP1R12A (protein phosphatase 1 regulatory subunit 12A)
- ATXN1 (ataxin 1)
- SEC31A (SEC31 homolog A, COPII component)
- BACE2 (beta-secretase 2)
- MBOAT2 (membrane bound glycerophospholipid O-acyltransferase 2)
- CCDC6 (coiled-coil domain containing 6)
- PDE4D (phosphodiesterase 4D)
- BMAL2 (basic helix-loop-helix ARNT like 2)
- FAT1 (FAT atypical cadherin 1)
- ADAR (adenosine deaminase RNA specific)
- UBE2B (ubiquitin conjugating enzyme E2 B)
- ARHGAP26 (Rho GTPase activating protein 26)
- GOLGB1 (golgin B1)
- TAS2R14 (taste 2 receptor member 14)
- SLMAP (sarcolemma associated protein)
- NKTR (natural killer cell triggering receptor)
- MRTFA (myocardin related transcription factor A)
- KANSL1 (KAT8 regulatory NSL complex subunit 1)
- SMOC1 (SPARC related modular calcium binding 1)
- THSD4 (thrombospondin type 1 domain containing 4)
- LRPPRC (leucine rich pentatricopeptide repeat containing)
- SHANK2 (SH3 and multiple ankyrin repeat domains 2)
- DST (dystonin)
- FTO (FTO alpha-ketoglutarate dependent dioxygenase)
- AGAP1 (ArfGAP with GTPase domain, ankyrin repeat and PH domain 1)
- SMCHD1 (structural maintenance of chromosomes flexible hinge domain containing 1)
- USP6NL (USP6 N-terminal like)
- TTC3 (tetratricopeptide repeat domain 3)
- SLC38A1 (solute carrier family 38 member 1)
- AHNAK (AHNAK nucleoprotein)
- ATP11B (ATPase phospholipid transporting 11B (putative))
- NBEAL1 (neurobeachin like 1)
- MORC3 (MORC family CW-type zinc finger 3)
- TMTC2 (transmembrane O-mannosyltransferase targeting cadherins 2)
- ERO1A (endoplasmic reticulum oxidoreductase 1 alpha)
- ZNF609 (zinc finger protein 609)
- OASL (2'-5'-oligoadenylate synthetase like)
- MED13L (mediator complex subunit 13L)
- CREBBP (CREB binding lysine acetyltransferase)
- EPSTI1 (epithelial stromal interaction 1)
- KMT2E (lysine methyltransferase 2E (inactive))
- BIRC6 (baculoviral IAP repeat containing 6)
- EGFR (epidermal growth factor receptor)
